BRD-A19500257_geldanamycin_MCF7_3_h_3.33_um
Homo sapiens, Harmonizome dataset LINCS L1000 CMAP Signatures of Differentially Expressed Genes for Small Molecules

Set type: small molecule perturbation
Association: gene-small molecule associations by differential expression of gene following small molecule perturbation
Measurement: gene expression by L1000 assay

Increased expression (56):
- 1060P11.3
- ACLY (ATP citrate lyase)
- ADGRL4 (adhesion G protein-coupled receptor L4)
- AQP1 (aquaporin 1 (Colton blood group))
- ASNS (asparagine synthetase (glutamine-hydrolyzing))
- CCP110 (centriolar coiled-coil protein 110)
- CDK5RAP3 (CDK5 regulatory subunit associated protein 3)
- CLDN4 (claudin 4)
- CLIC5 (CLIC family member 5)
- CRISP3 (cysteine rich secretory protein 3)
- CXCL12 (C-X-C motif chemokine ligand 12)
- DDIT4 (DNA damage inducible transcript 4)
- DNAJB1 (DnaJ heat shock protein family (Hsp40) member B1)
- DNAJB4 (DnaJ heat shock protein family (Hsp40) member B4)
- DNAJB9 (DnaJ heat shock protein family (Hsp40) member B9)
- EFNB2 (ephrin B2)
- EIF2AK3 (eukaryotic translation initiation factor 2 alpha kinase 3)
- ENC1 (ectodermal-neural cortex 1)
- FHL1 (four and a half LIM domains 1)
- FKBP11 (FKBP prolyl isomerase 11)
- FKBP14 (FKBP prolyl isomerase 14)
- FOXJ3 (forkhead box J3)
- G0S2 (G0/G1 switch 2)
- GARRE1 (granule associated Rac and RHOG effector 1)
- H1-2 (H1.2 linker histone, cluster member)
- HERPUD1 (homocysteine inducible ER protein with ubiquitin like domain 1)
- HSP90B1 (heat shock protein 90 beta family member 1)
- HSPA13 (heat shock protein family A (Hsp70) member 13)
- HSPA1A (heat shock protein family A (Hsp70) member 1A)
- HSPA6 (heat shock protein family A (Hsp70) member 6)
- HSPE1 (heat shock protein family E (Hsp10) member 1)
- HSPH1 (heat shock protein family H (Hsp110) member 1)
- JMJD6 (jumonji domain containing 6, arginine demethylase and lysine hydroxylase)
- LCN2 (lipocalin 2)
- LYPD1 (LY6/PLAUR domain containing 1)
- LYZ (lysozyme)
- MEF2C (myocyte enhancer factor 2C)
- MOK (MOK protein kinase)
- MS4A6A (membrane spanning 4-domains A6A)
- NEB (nebulin)
- NGRN (neugrin, neurite outgrowth associated)
- PAN2 (poly(A) specific ribonuclease subunit PAN2)
- PFKM (phosphofructokinase, muscle)
- PROM1 (prominin 1)
- RARRES1 (retinoic acid receptor responder 1)
- SERPINH1 (serpin family H member 1)
- SLC25A14 (solute carrier family 25 member 14)
- SLC2A10 (solute carrier family 2 member 10)
- TCF4 (transcription factor 4)
- TMOD1 (tropomodulin 1)
- TRIB2 (tribbles pseudokinase 2)
- TRIB3 (tribbles pseudokinase 3)
- TSPAN12 (tetraspanin 12)
- TSPYL5 (TSPY like 5)
- TTN (titin)
- WIPI1 (WD repeat domain, phosphoinositide interacting 1)

Decreased expression (53):
- ADRB2 (adrenoceptor beta 2)
- AHNAK2 (AHNAK nucleoprotein 2)
- AK4 (adenylate kinase 4)
- ALDH7A1 (aldehyde dehydrogenase 7 family member A1)
- BAG1 (BAG cochaperone 1)
- CD9 (CD9 molecule)
- CD96 (CD96 molecule)
- CDH1 (cadherin 1)
- CKB (creatine kinase B)
- CPS1 (carbamoyl-phosphate synthase 1)
- CXADR (CXADR cell adhesion molecule)
- CYTL1 (cytokine like 1)
- DENND1B (DENN domain containing 1B)
- ENO1 (enolase 1)
- ENPP2 (ectonucleotide pyrophosphatase/phosphodiesterase 2)
- FGFR2 (fibroblast growth factor receptor 2)
- FGG (fibrinogen gamma chain)
- FKBP5 (FKBP prolyl isomerase 5)
- GAGE3
- GCH1 (GTP cyclohydrolase 1)
- GNAI1 (G protein subunit alpha i1)
- GSTM3 (glutathione S-transferase mu 3)
- HOPX (HOP homeobox)
- HPGD (15-hydroxyprostaglandin dehydrogenase)
- IGFBP1 (insulin like growth factor binding protein 1)
- IGFBP2 (insulin like growth factor binding protein 2)
- INA (internexin neuronal intermediate filament protein alpha)
- KLHL21 (kelch like family member 21)
- KRT14 (keratin 14)
- LAMP1 (lysosome associated membrane protein 1)
- LPIN2 (lipin 2)
- MAGEA3 (MAGE family member A3)
- MAOB (monoamine oxidase B)
- MMP9 (matrix metallopeptidase 9)
- NEFH (neurofilament heavy chain)
- NEFL (neurofilament light chain)
- NVL (nuclear VCP like)
- PEG10 (paternally expressed 10)
- PEG3 (paternally expressed 3)
- PRKACB (protein kinase cAMP-activated catalytic subunit beta)
- PTGDS (prostaglandin D2 synthase)
- PTHLH (parathyroid hormone like hormone)
- PTN (pleiotrophin)
- RRAS2 (RAS related 2)
- SATB1 (SATB homeobox 1)
- SDC4 (syndecan 4)
- SELENOP (selenoprotein P)
- SERPINB9 (serpin family B member 9)
- SLC16A1 (solute carrier family 16 member 1)
- SNAP25 (synaptosome associated protein 25)
- SPP1 (secreted phosphoprotein 1)
- STOM (stomatin)
- TLR4 (toll like receptor 4)
